CPC020 MCF7 6H-vorinostat-10.0
Homo sapiens, Enrichr library LINCS L1000 Chem Pert

Set type: genes differentially expressed after treatment with a drug or compound
Resource: https://clue.io/

Up-regulated or higher (143):
ABCA5, ABCA6, ABR, ACRV1, ADCYAP1, ADSL, AKAP17A, ALDH18A1, AMDHD2, ANGPTL2, ANK1, AP1S1, APBA1, APIP, APOE, APOOL, ARFIP2, ARHGAP11A, ARHGAP28, ARHGAP29, ARHGEF18, ARID1A, ARL4C, ASIP, ATAD2,
ATP6V0A2, ATXN2L, AURKA, B2M, BAP1, BAX, BBIP1, BICC1, BIRC2, BMAL1, BNIP3, BTF3, C10orf95, CA12, CACNA1D, CACYBP, CALCRL, CAPN10, CAPN9, CAPRIN1, CCDC144A, CCNA1, CCNA2, CCND2, CD163,
CD164, CD3E, CD8B, CDO1, CELSR3, CEP68, CFH, CGREF1, CHD5, CHIT1, CHRDL1, CLCN7, CLU, CMPK1, COL18A1, COL1A1, COPS7B, COPS8, CPNE3, CREG1, CRH, CRISP1, CTBP1, CTBP2, CTNNA1,
CXCL11, CXCR6, CYP2A6, DBH, DCHS2, DCLK1, DDR1, DDX52, DHRS12, DICER1, DLGAP1, DMTN, DPM2, DST, DUSP1, DUSP22, EI24, EN2, ENSA, EPOR, ESRRA, F10, FBXO24, FOSL2, FSHB,
FXYD5, GADD45A, GAS2L1, GHR, GK, GNAI3, GRK6, GTF2H3, H2AX, HSPH1, IGFBP1, IGFBP2, IKBKE, ISOC1, ITGB4, KDM4B, LHCGR, LIN7A, LONP2, MAP3K4, MELK, MIA2, MLLT11, MXI1, NEU2,
NFIB, NOTCH1, NPM1, PAGR1, PDIA6, PLPBP, PLS1, PLXND1, PPIG, PTK2B, RAB31, RAB3GAP2, RASA1, TBC1D9B, VCAM1, VWA7, ZNF586, ZNF862

Down-regulated or lower (107):
- ACO2 (aconitase 2)
- ACTR2 (actin related protein 2)
- ACTR5 (actin related protein 5)
- ADCY2 (adenylate cyclase 2)
- ADD3 (adducin 3)
- AGK (acylglycerol kinase)
- ALDOC (aldolase, fructose-bisphosphate C)
- APC2 (APC regulator of Wnt signaling pathway 2)
- ARAP2 (ArfGAP with RhoGAP domain, ankyrin repeat and PH domain 2)
- ASB9 (ankyrin repeat and SOCS box containing 9)
- ASGR1 (asialoglycoprotein receptor 1)
- ASMT (acetylserotonin O-methyltransferase)
- ATP2A3 (ATPase sarcoplasmic/endoplasmic reticulum Ca2+ transporting 3)
- ATP2C1 (ATPase secretory pathway Ca2+ transporting 1)
- ATP5MG (ATP synthase membrane subunit g)
- ATP6V0E1 (ATPase H+ transporting V0 subunit e1)
- ATP9A (ATPase phospholipid transporting 9A)
- B3GALT1 (beta-1,3-galactosyltransferase 1)
- BAHCC1 (BAH domain and coiled-coil containing 1)
- BAHD1 (bromo adjacent homology domain containing 1)
- BAZ2A (bromodomain adjacent to zinc finger domain 2A)
- BMP4 (bone morphogenetic protein 4)
- BTG3 (BTG anti-proliferation factor 3)
- CALML3 (calmodulin like 3)
- CALML4 (calmodulin like 4)
- CAND2 (cullin associated and neddylation dissociated 2 (putative))
- CASP3 (caspase 3)
- CBX3 (chromobox 3)
- CCDC25 (coiled-coil domain containing 25)
- CCDC93 (CCC complex scaffolding subunit CCDC93)
- CCNT2 (cyclin T2)
- CD3G (CD3 gamma subunit of T-cell receptor complex)
- CD4 (CD4 molecule)
- CGA (glycoprotein hormones, alpha polypeptide)
- CHD3 (chromodomain helicase DNA binding protein 3)
- CLASRP (CLK4 associating serine/arginine rich protein)
- CLIC3 (CLIC family member 3)
- COX7C (cytochrome c oxidase subunit 7C)
- CSPG5 (chondroitin sulfate proteoglycan 5)
- CUL9 (cullin 9)
- CYP2A7P1 (cytochrome P450 family 2 subfamily A member 7 pseudogene 1)
- DAXX (death domain associated protein)
- DBP (D-box binding PAR bZIP transcription factor)
- DIPK2B (divergent protein kinase domain 2B)
- DKK4 (dickkopf Wnt signaling pathway inhibitor 4)
- DMAC2L (distal membrane arm assembly component 2 like)
- DMP1 (dentin matrix acidic phosphoprotein 1)
- DNAJC4 (DnaJ heat shock protein family (Hsp40) member C4)
- DNASE1L1 (deoxyribonuclease 1 like 1)
- DSP (desmoplakin)
- ELK4 (ETS transcription factor ELK4)
- ELOVL2 (ELOVL fatty acid elongase 2)
- EMILIN2 (elastin microfibril interfacer 2)
- EPS8L1 (EPS8 signaling adaptor L1)
- EXOSC4 (exosome component 4)
- FAM171A1 (family with sequence similarity 171 member A1)
- FBXO11 (F-box protein 11)
- FERMT2 (FERM domain containing kindlin 2)
- FHL2 (four and a half LIM domains 2)
- FKBP1A (FKBP prolyl isomerase 1A)
- FOXM1 (forkhead box M1)
- GABRR2 (gamma-aminobutyric acid type A receptor subunit rho2)
- GAL (galanin and GMAP prepropeptide)
- GPR161 (G protein-coupled receptor 161)
- HADHA (hydroxyacyl-CoA dehydrogenase trifunctional multienzyme complex subunit alpha)
- HDGFL3 (HDGF like 3)
- HINT1 (histidine triad nucleotide binding protein 1)
- HLA-DMA (major histocompatibility complex, class II, DM alpha)
- HLA-DRA (major histocompatibility complex, class II, DR alpha)
- HRC (histidine rich calcium binding protein)
- IGF2R (insulin like growth factor 2 receptor)
- JMJD6 (jumonji domain containing 6, arginine demethylase and lysine hydroxylase)
- KBTBD2 (kelch repeat and BTB domain containing 2)
- KCND3 (potassium voltage-gated channel subfamily D member 3)
- KCNK5 (potassium two pore domain channel subfamily K member 5)
- LINC01565 (long independently transcribed non-coding RNA 1565)
- LMO4 (LIM domain only 4)
- LOC100170939
- LPGAT1 (lysophosphatidylglycerol acyltransferase 1)
- METRN (meteorin, glial cell differentiation regulator)
- METTL4 (methyltransferase 4, N6-adenosine)
- MNAT1 (MNAT1 component of CDK activating kinase)
- MVB12B (multivesicular body subunit 12B)
- MYO1F (myosin IF)
- NALF2 (NALCN channel auxiliary factor 2)
- NOC2L (NOC2 like nucleolar associated transcriptional repressor)
- NUSAP1 (nucleolar and spindle associated protein 1)
- NVL (nuclear VCP like)
- PCM1 (pericentriolar material 1)
- PDE4DIP (phosphodiesterase 4D interacting protein)
- PLK1 (polo like kinase 1)
- PPID (peptidylprolyl isomerase D)
- PRR15L (proline rich 15 like)
- RAB3GAP1 (RAB3 GTPase activating protein catalytic subunit 1)
- RAC2 (Rac family small GTPase 2)
- RFX5 (regulatory factor X5)
- RPAP1 (RNA polymerase II associated protein 1)
- RPS2 (ribosomal protein S2)
- SMNDC1 (survival motor neuron domain containing 1)
- SUPV3L1 (Suv3 like RNA helicase)
- TCERG1 (transcription elongation regulator 1)
- TMCO1 (transmembrane and coiled-coil domains 1)
- TRAPPC6A (trafficking protein particle complex subunit 6A)
- TUBB6 (tubulin beta 6 class V)
- USP14 (ubiquitin specific peptidase 14)
- VAV3 (vav guanine nucleotide exchange factor 3)
- YRDC (yrdC N6-threonylcarbamoyltransferase domain containing)
